Organism: Homo sapiens
Source: Harmonizome dataset LINCS L1000 CMAP Signatures of Differentially Expressed Genes for Small Molecules
Set type: small molecule perturbation
Association: gene-small molecule associations by differential expression of gene following small molecule perturbation
Measurement: gene expression by L1000 assay

Increased expression (148):
EGFL6, TPD52L1, ME1, ACKR3, NAT1, TENT5A, NDRG1, DDX17, LANCL2, BCAM, CLIC5, ZNF292, PIK3C2B, ABHD4, LRRC8D, P4HA1, PERP, TIMP3, POR, CFB, MXI1, OSBPL9, RRBP1, TBC1D4, RPL31,
ATP2C1, HOXC10, ADIRF, CAT, MYLIP, CCNG2, STK26, SLC11A2, AKR1C1, BBX, FOSL2, TSPYL5, GSTA1, ABAT, ALDH5A1, DNAJC12, CAV2, FBN2, TARP, CRABP2, CCNG1, FAS, GDPD5, CDH17, MLLT3,
ZMAT3, ANPEP, AKAP9, ALDOC, FOXC1, DACH1, MYO6, GABARAPL1, HSPA1A, ST13, GSN, MAP7, YPEL5, TTC39A, SEMA6A, PGAP1, KRT15, SLC39A6, C1orf116, DSG3, MUC13, EGFR, GUCY1A1, SULT1A1, P4HA2,
SERPINH1, RBKS, QPRT, PDZK1, CES1, CGA, ASS1, DAB2, SELENOP, RCN1, HSPA6, AVPI1, COLEC12, FZD7, AKR1C2, CRYAB, MME, NEDD4L, CREM, CYFIP2, TFF1, UBB, MAF, SPINT2, PIK3R3,
RARRES1, GAS6, TRIM38, DYRK3, TNPO1, CRABP1, NEFH, VAV3, KLHL24, NFIL3, GBA3, EFNB2, EIF4B, PRUNE1, SNHG32, ABCG2, MSMB, NRIP1, DSP, USH1C, HMOX1, IGF1R, CRIM1, CDK19, 1060P11.3,
GOLGB1, FXR1, MFAP5, HOXA5, DUSP14, SH3BP5, PSD3, ADD3, GLUL, UBR2, ADA, DDC, AKAP8L, HSPA4L, IRX5, MAPK13, PHACTR2, HSPH1, JUP, ZBTB38, MYH10, PDCD4, CASP7

Decreased expression (189):
PNMA2, PLCB1, PHLDA2, EPHB2, TCL1A, PTPN12, OIP5, IARS2, PTGS2, SOX11, TMX1, PRSS3, THBS2, TIPIN, TNFRSF21, NT5E, HOPX, CCK, ID3, CDCA4, NRGN, SPRED2, PTPRE, DHRS2, ATP6V0E2,
ASRGL1, MXRA5, HMGN2, TRIB3, IL13RA2, DTL, TSPAN8, MCM10, AXL, CHL1, CSTA, NPY, PHLDA1, H2AZ1, NDP, SCGB2A1, SPRY2, CHI3L1, SPARCL1, C1S, TUBA4A, ITGAE, RAB5IF, TIMM8B, CRIP1,
CXCL9, PEA15, SOX9, ZWINT, MMD, AKAP12, SATB1, CYCS, POLR3K, IER3, RFC4, ETV5, GINS2, TMEFF1, CCNA2, TRMT5, DKK1, TIPARP, MMP7, CRIP2, NFIB, PXMP2, FGL2, RAD51, GNG11,
PRIM1, PLAT, BAMBI, CLEC2B, IGL, PPP1R14B, LRRC17, LYPD1, CDKN3, LOC100505650, CCDC85B, H1-0, FABP7, ALOX5, IGFBP5, TMEM158, UBE2E3, FOSL1, AURKB, UBR7, SLC47A1, KMO, CTNNAL1, RTN1, GNAS,
ACTN1, COL1A2, CNN3, LYST, TNC, PDE4B, LMO3, TYRP1, TFPI2, CRYBG1, PLPP2, IFITM1, LMCD1, FOXM1, PCSK1, UQCRFS1, C1R, MSX1, DNAJA3, WARS1, CDH11, CDC6, NREP, PMP22, EIF5,
ID1, TRAPPC4, CENPU, RFTN1, MARCKSL1, GPM6A, GATM, CP, GREM1, YWHAH, EIF5A, KLF4, YWHAB, EIF1AX, MCM3, CKLF, GINS1, EZH2, SERPINF1, CDK2, EGR3, SPARC, FEN1, DUSP4, TLE1,
DDX10, MAP1B, MMP11, MMP9, BHLHE40, SDF2L1, DUSP6, WNT5A, RRM2, GRIA2, RANBP1, CCNF, MYBL2, TACC1, SLC20A1, POLR2L, LYSET, HNMT, MCUB, SPRY4, BRCA1, POLD4, SHCBP1, NID1, FHL1,
PRKCA, UPP1, POLE2, MCM4, DENND5A, PDGFRA, MCM5, DUOX2, ETV1, MCL1, TMEM223, SSBP2, IER2, CHMP4A

Set: BRD-A39996500_radicicol_A549_24_h_3.33_um
